Organism: Homo sapiens
Source: Enrichr library LINCS L1000 Chem Pert
Set type: genes differentially expressed after treatment with a drug or compound
Resource: https://clue.io/

Up-regulated or higher (159):
RHOBTB3 H2AC6 ADD3 FILIP1L SERPINB9 FGG SERPINB13 NEAT1 ETS2 CKB FBLN1 MAF MINDY1 MEIS1 TMEM45A AOPEP GOLGA8B SUSD4 REEP1 FGFR3 EGFL6 SLC35E3 LTBP1 F13A1 NPTX2
TF P4HTM ERBB2 WBP1L COL4A5 CFB DST IGFBP5 VCAN HLA-E TNS3 SHC1 PRDX2 FDXR SIL1 IDH1 TMED10 NCAM1 SERPINB4 IRF9 WDR13 OLFM4 ROBO1 MYLK NIPSNAP1
SOX4 ATP1A2 DMAC2L UCHL1 ALDH6A1 EFNA1 CLCA4 PRAF2 SELENOP GSTA4 SULT1A1 SOX2 KRT19 SELENBP1 MN1 MAGED1 ATP6V0E2 ORAI3 PNMA1 C14orf132 SCN3A SERPINB3 MTSS1 PMP2 ERBB3
NEFH CPM COL11A1 SMARCD3 C1R GPM6B AKR1B10 SULT1A2 RRP12 C1S GUSBP3 PLSCR3 H2BC12 WIPI1 TMEM35A C3 TMOD1 MEF2C COL1A1 YPEL5 CDH11 SSPN FOSL2 CLIP3 TCF4
XIST SLC25A1 LCN2 CHL1 PLXNB1 MTMR11 SCRG1 LIMK2 ABAT ST6GALNAC2 NHERF1 DHRS1 FXYD3 DECR1 MATN2 MVP SFN TDRD7 PYGL ABCC10 JAG1 SYT11 TST BBLN WNT4
PTN ADH5 CCNG2 COLEC12 TM7SF2 COL21A1 DCN BEX1 SEMA3B FEZ1 DDR2 PGGHG CES1 MAGED2 C1RL SPTSSA MAP1B LOC100272216 UBA7 GJA1 PBXIP1 ABCA1 SCNN1A LOX ID4
TMT1A TUBA1A CD99 TRIM22 NUPR1 AHNAK2 ACKR3 MXRA5 NRCAM

Down-regulated or lower (132):
- ALDH1A3 (aldehyde dehydrogenase 1 family member A3)
- AMIGO2 (adhesion molecule with Ig like domain 2)
- ANXA3 (annexin A3)
- ATP13A3 (ATPase 13A3)
- BAG3 (BAG cochaperone 3)
- BIRC5 (baculoviral IAP repeat containing 5)
- BUB1 (BUB1 mitotic checkpoint serine/threonine kinase)
- CA2 (carbonic anhydrase 2)
- CCDC86 (coiled-coil domain containing 86)
- CCNA2 (cyclin A2)
- CCND1 (cyclin D1)
- CD164 (CD164 molecule)
- CD24 (CD24 molecule)
- CD36 (CD36 molecule (CD36 blood group))
- CDC20 (cell division cycle 20)
- CDC25A (cell division cycle 25A)
- CDC6 (cell division cycle 6)
- CDK1 (cyclin dependent kinase 1)
- CEMIP2 (cell migration inducing hyaluronidase 2)
- CHORDC1 (cysteine and histidine rich domain containing 1)
- COL4A2 (collagen type IV alpha 2 chain)
- COTL1 (coactosin like F-actin binding protein 1)
- CST7 (cystatin F)
- CXCL1 (C-X-C motif chemokine ligand 1)
- CYP1B1 (cytochrome P450 family 1 subfamily B member 1)
- DEK (DEK proto-oncogene)
- DKK1 (dickkopf Wnt signaling pathway inhibitor 1)
- DPH2 (diphthamide biosynthesis 2)
- DSCC1 (DNA replication and sister chromatid cohesion 1)
- DTL (denticleless E3 ubiquitin protein ligase adapter)
- DUSP4 (dual specificity phosphatase 4)
- DUSP6 (dual specificity phosphatase 6)
- EFHD2 (EF-hand domain family member D2)
- EIF1AX (eukaryotic translation initiation factor 1A X-linked)
- EIF3B (eukaryotic translation initiation factor 3 subunit B)
- EIF4EBP1 (eukaryotic translation initiation factor 4E binding protein 1)
- ENO1 (enolase 1)
- FABP4 (fatty acid binding protein 4)
- FABP5 (fatty acid binding protein 5)
- FEN1 (flap structure-specific endonuclease 1)
- FOSL1 (FOS like 1, AP-1 transcription factor subunit)
- GDI2 (GDP dissociation inhibitor 2)
- GEM (GTP binding protein overexpressed in skeletal muscle)
- GINS2 (GINS complex subunit 2)
- GTPBP4 (GTP binding protein 4)
- HJURP (Holliday junction recognition protein)
- HMGA2 (high mobility group AT-hook 2)
- HPRT1 (hypoxanthine phosphoribosyltransferase 1)
- HSPA14 (heat shock protein family A (Hsp70) member 14)
- HSPA8 (heat shock protein family A (Hsp70) member 8)
- HSPD1 (heat shock protein family D (Hsp60) member 1)
- HSPH1 (heat shock protein family H (Hsp110) member 1)
- IER3 (immediate early response 3)
- IGHM (immunoglobulin heavy constant mu)
- IGL (immunoglobulin lambda locus)
- IL13RA2 (interleukin 13 receptor subunit alpha 2)
- ITGB5 (integrin subunit beta 5)
- KRT18 (keratin 18)
- KRT7 (keratin 7)
- LPL (lipoprotein lipase)
- MCM10 (minichromosome maintenance 10 replication initiation factor)
- MCM4 (minichromosome maintenance complex component 4)
- MCUR1 (mitochondrial calcium uniporter regulator 1)
- MELK (maternal embryonic leucine zipper kinase)
- MICB (MHC class I polypeptide-related sequence B)
- MLF1 (myeloid leukemia factor 1)
- MOK (MOK protein kinase)
- MTHFD2 (methylenetetrahydrofolate dehydrogenase (NADP+ dependent) 2, methenyltetrahydrofolate cyclohydrolase)
- MYBL1 (MYB proto-oncogene like 1)
- MYO1B (myosin IB)
- NETO2 (neuropilin and tolloid like 2)
- NFIB (nuclear factor I B)
- NOLC1 (nucleolar and coiled-body phosphoprotein 1)
- NOP56 (NOP56 ribonucleoprotein)
- NPM1 (nucleophosmin 1)
- NUP58 (nucleoporin 58)
- PAICS (phosphoribosylaminoimidazole carboxylase and phosphoribosylaminoimidazolesuccinocarboxamide synthase)
- PARP2 (poly(ADP-ribose) polymerase 2)
- PCNA (proliferating cell nuclear antigen)
- PHLDA1 (pleckstrin homology like domain family A member 1)
- PHLDA2 (pleckstrin homology like domain family A member 2)
- PLAUR (plasminogen activator, urokinase receptor)
- PLK1 (polo like kinase 1)
- PNP (purine nucleoside phosphorylase)
- POLE2 (DNA polymerase epsilon 2, accessory subunit)
- PPARG (peroxisome proliferator activated receptor gamma)
- PRPF4 (pre-mRNA splicing tri-snRNP complex factor PRPF4)
- PRPS2 (phosphoribosyl pyrophosphate synthetase 2)
- RAN (RAN, member RAS oncogene family)
- RCC1 (regulator of chromosome condensation 1)
- RFC2 (replication factor C subunit 2)
- RFC3 (replication factor C subunit 3)
- RRAS2 (RAS related 2)
- RRM1 (ribonucleotide reductase catalytic subunit M1)
- RRM2 (ribonucleotide reductase regulatory subunit M2)
- RUNX3 (RUNX family transcription factor 3)
- SCGB2A2 (secretoglobin family 2A member 2)
- SCML1 (Scm polycomb group protein like 1)
- SEH1L (SEH1 like nucleoporin)
- SEPHS1 (selenophosphate synthetase 1)
- SERBP1 (SERPINE1 mRNA binding protein 1)
- SH3BP4 (SH3 domain binding protein 4)
- SLBP (stem-loop histone mRNA binding protein)
- SLC20A1 (solute carrier family 20 member 1)
- SLC39A8 (solute carrier family 39 member 8)
- SLC7A5 (solute carrier family 7 member 5)
- SLCO4A1 (solute carrier organic anion transporter family member 4A1)
- SMURF2 (SMAD specific E3 ubiquitin protein ligase 2)
- SNRPB (small nuclear ribonucleoprotein polypeptides B and B1)
- SPRY2 (sprouty RTK signaling antagonist 2)
- SRSF7 (serine and arginine rich splicing factor 7)
- STK17A (serine/threonine kinase 17a)
- SUV39H1 (SUV39H1 histone lysine methyltransferase)
- SYNCRIP (synaptotagmin binding cytoplasmic RNA interacting protein)
- TBC1D4 (TBC1 domain family member 4)
- TCTN1 (tectonic family member 1)
- TEX30 (testis expressed 30)
- TFAP2B (transcription factor AP-2 beta)
- TFF3 (trefoil factor 3)
- TFPI2 (tissue factor pathway inhibitor 2)
- TLR4 (toll like receptor 4)
- TM4SF1 (transmembrane 4 L six family member 1)
- TMEM70 (transmembrane protein 70)
- TMPO (thymopoietin)
- TNFRSF11B (TNF receptor superfamily member 11b)
- TRIP13 (thyroid hormone receptor interactor 13)
- TYMS (thymidylate synthetase)
- UAP1 (UDP-N-acetylglucosamine pyrophosphorylase 1)
- UBE2C (ubiquitin conjugating enzyme E2 C)
- UGCG (UDP-glucose ceramide glucosyltransferase)
- UPP1 (uridine phosphorylase 1)
- VDAC1 (voltage dependent anion channel 1)

Set: LJP007 A375 24H-PD-0325901-1.11
